Gene list: CPC010 VCAP 24H-BRD-K65955264-10.0
Species: Homo sapiens
Database: Enrichr library LINCS L1000 Chem Pert
Set type: genes differentially expressed after treatment with a drug or compound
Resource: https://clue.io/

Up-regulated or higher (89):
AASS, ADD3, ADH5, ADRA2A, AKT1, AMACR, ARHGAP19, ARHGEF18, ASRGL1, ATRAID, BEX4, BIRC3, C11orf71, CAPN10, CCL25, CDC25B, CDKN2D, CHD5, CNKSR1, COCH, CTF1, DOCK6, DPM3, DPP3, DTNA,
DUSP10, EDA2R, EDEM2, ERC2, ERLIN1, GRID2, GRM4, GTF2F1, HAVCR1, HIP1R, HOXB8, HSD17B11, HUS1, ITIH4, KDM4A, KRT10, KRT16, KRT5, MAIP1, MVB12B, NPEPL1, NQO2, OGFRL1, PATJ, PCDH1,
PLXDC1, PLXNA1, PODXL, POU3F2, PPARG, PPIL2, PPP1R14B, PRCP, PRKAG2, PRX, PTK2B, PTPN21, RBM15B, REEP4, RENBP, RFPL2, RGS5, RPA1, RPL18, RREB1, RRP8, SERPINB13, SIKE1, SLC29A1, SLC38A6,
SLC3A2, SOX11, SPINK2, SPPL2B, SQLE, SSTR3, TALDO1, TANC2, ZNF783, ZNF787, ZNF79, ZNHIT2, ZNHIT3, ZNHIT6

Down-regulated or lower (78):
- CDK2 (cyclin dependent kinase 2)
- DTNB (dystrobrevin beta)
- CCDC144A (coiled-coil domain containing 144A)
- ESRRA (estrogen related receptor alpha)
- ABCC1 (ATP binding cassette subfamily C member 1 (ABCC1 blood group))
- NRG1 (neuregulin 1)
- TMEM230 (transmembrane protein 230)
- APOC4 (apolipoprotein C4)
- CREBL2 (cAMP responsive element binding protein like 2)
- CNOT4 (CCR4-NOT transcription complex subunit 4)
- DFFA (DNA fragmentation factor subunit alpha)
- CCL18 (C-C motif chemokine ligand 18)
- CD84 (CD84 molecule)
- IRF1 (interferon regulatory factor 1)
- ANXA11 (annexin A11)
- ZMYM2 (zinc finger MYM-type containing 2)
- DIAPH1 (diaphanous related formin 1)
- CLTCL1 (clathrin heavy chain like 1)
- DNAJC9 (DnaJ heat shock protein family (Hsp40) member C9)
- GNPAT (glyceronephosphate O-acyltransferase)
- TENT4A (terminal nucleotidyltransferase 4A)
- CDC25A (cell division cycle 25A)
- CRB1 (crumbs cell polarity complex component 1)
- ADGRE3 (adhesion G protein-coupled receptor E3)
- E2F4 (E2F transcription factor 4)
- APOE (apolipoprotein E)
- CA12 (carbonic anhydrase 12)
- GPATCH1 (G-patch domain containing 1)
- ARHGAP28 (Rho GTPase activating protein 28)
- CYP1A1 (cytochrome P450 family 1 subfamily A member 1)
- CDKN1A (cyclin dependent kinase inhibitor 1A)
- IREB2 (iron responsive element binding protein 2)
- EED (embryonic ectoderm development)
- DSN1 (DSN1 component of MIS12 kinetochore complex)
- TARBP1 (tRNA guanosine 2 -O-methyltransferase TARBP1)
- CRYBB1 (crystallin beta B1)
- CHCHD7 (coiled-coil-helix-coiled-coil-helix domain containing 7)
- HMBS (hydroxymethylbilane synthase)
- CASP3 (caspase 3)
- AAK1 (AP2 associated kinase 1)
- DKK3 (dickkopf Wnt signaling pathway inhibitor 3)
- ARL6IP1 (ARL6 interacting reticulophagy regulator 1)
- ENPP1 (ectonucleotide pyrophosphatase/phosphodiesterase 1)
- DBP (D-box binding PAR bZIP transcription factor)
- MAPK9 (mitogen-activated protein kinase 9)
- PLS1 (plastin 1)
- PRKACA (protein kinase cAMP-activated catalytic subunit alpha)
- CAPRIN2 (caprin family member 2)
- RECK (reversion inducing cysteine rich protein with kazal motifs)
- ZNF83 (zinc finger protein 83)
- BRD3 (bromodomain containing 3)
- TGFBR2 (transforming growth factor beta receptor 2)
- ME2 (malic enzyme 2)
- CALR (calreticulin)
- ATP2C1 (ATPase secretory pathway Ca2+ transporting 1)
- ANKRD36BP2 (ankyrin repeat domain 36B pseudogene 2)
- CDC14B (cell division cycle 14B)
- CR2 (complement C3d receptor 2)
- HLA-DRA (major histocompatibility complex, class II, DR alpha)
- FN3K (fructosamine 3 kinase)
- KIFBP (kinesin family binding protein)
- ARL1 (ARF like GTPase 1)
- BRCA2 (BRCA2 DNA repair associated)
- PAK6 (p21 (RAC1) activated kinase 6)
- BATF (basic leucine zipper ATF-like transcription factor)
- DSG2 (desmoglein 2)
- CMA1 (chymase 1)
- BAD (BCL2 associated agonist of cell death)
- ASGR2 (asialoglycoprotein receptor 2)
- C8A (complement C8 alpha chain)
- CLSTN1 (calsyntenin 1)
- DUSP3 (dual specificity phosphatase 3)
- ZNF821 (zinc finger protein 821)
- ZNF91 (zinc finger protein 91)
- CEP350 (centrosomal protein 350)
- ASIC1 (acid sensing ion channel subunit 1)
- NAXD (NAD(P)HX dehydratase)
- CHMP6 (charged multivesicular body protein 6)
